Organism: Homo sapiens
Source: Harmonizome dataset LINCS L1000 CMAP Signatures of Differentially Expressed Genes for Small Molecules
Set type: small molecule perturbation
Association: gene-small molecule associations by differential expression of gene following small molecule perturbation
Measurement: gene expression by L1000 assay

Increased expression (40):
HOPX, DDIT4, CSTA, TACSTD2, S100A9, NT5E, EVI2A, 1060P11.3, GULP1, HBB, SRGN, CTBP2, AHR, MNDA, TFPI2, SH3YL1, DOCK9, VGLL1, PPP3CA, CSGALNACT1, PPOX, CDKN1A, CCDC86, SLC1A1, XIST,
CYP1B1, ELANE, MT1F, LXN, MMP7, KRT7, CAPN2, MYBL1, MAOA, S100A12, S100A8, PDZK1IP1, SGK1, S100P, IFI6

Decreased expression (40):
- AEBP1 (AE binding protein 1)
- AKR1C2 (aldo-keto reductase family 1 member C2)
- ASCL1 (achaete-scute family bHLH transcription factor 1)
- ASS1 (argininosuccinate synthase 1)
- C1QA (complement C1q A chain)
- C1R (complement C1r)
- C1S (complement C1s)
- CDH2 (cadherin 2)
- CLEC2B (C-type lectin domain family 2 member B)
- COMP (cartilage oligomeric matrix protein)
- CYP3A4 (cytochrome P450 family 3 subfamily A member 4)
- DDX3Y (DEAD-box helicase 3 Y-linked)
- DNAJC12 (DnaJ heat shock protein family (Hsp40) member C12)
- ENPP1 (ectonucleotide pyrophosphatase/phosphodiesterase 1)
- FXYD6 (FXYD domain containing ion transport regulator 6)
- GCH1 (GTP cyclohydrolase 1)
- GPX2 (glutathione peroxidase 2)
- IGFBP3 (insulin like growth factor binding protein 3)
- IGKV1-5 (immunoglobulin kappa variable 1-5)
- IKZF1 (IKAROS family zinc finger 1)
- IL13RA2 (interleukin 13 receptor subunit alpha 2)
- ITM2A (integral membrane protein 2A)
- KCNE4 (potassium voltage-gated channel subfamily E regulatory subunit 4)
- KDM5D (lysine demethylase 5D)
- LAPTM4B (lysosomal protein transmembrane 4 beta)
- LGALS3BP (galectin 3 binding protein)
- LGALS4 (galectin 4)
- MAOB (monoamine oxidase B)
- MFAP4 (microfibril associated protein 4)
- MYH11 (myosin heavy chain 11)
- OLFM1 (olfactomedin 1)
- PLCB3 (phospholipase C beta 3)
- RPS4Y1 (ribosomal protein S4 Y-linked 1)
- SMAD1 (SMAD family member 1)
- SNX7 (sorting nexin 7)
- TFF3 (trefoil factor 3)
- TGFB3 (transforming growth factor beta 3)
- TIMP3 (TIMP metallopeptidase inhibitor 3)
- TSPAN7 (tetraspanin 7)
- ZW10 (zw10 kinetochore protein)

Set: BRD-K46137903_-666_A375_6.0_h_10.0_um
